Organism: Homo sapiens
Source: Enrichr library LINCS L1000 Chem Pert
Set type: genes differentially expressed after treatment with a drug or compound
Resource: https://clue.io/

Up-regulated or higher (55):
AKTIP, HEMK1, BPESC1, TM9SF1, CA14, EI24, SEC63, EN1, HOMER2, HDAC6, ANKRD10, CAPN1, NPAS1, PLEKHH3, CALY, RECK, APOE, KCNQ2, AKR1A1, AKIRIN2-AS1, ITGB6, CACNG4, KIF22, DKK3, ARHGAP35,
JPT2, ADA, CTTN, IDUA, BCR, TP53BP1, DUSP9, CH25H, CGREF1, NTRK2, LIN7A, CNOT8, EBP, LMX1B, CACNG5, CARMIL1, FMO2, ATP6V1C1, BABAM2, BHLHE40, DYRK2, STK38, FAM149B1, BCLAF1, DENR,
CA4, COQ8A, APEH, AMDHD2, NOS3

Down-regulated or lower (48):
WSB2, WNT7A, HSPH1, TMEM230, TNK2, CCL17, ASCL1, CSHL1, AP1M2, ADRA1A, CHERP, CDKN2A, ITCH, CORIN, USP14, CCHCR1, NCK2, APMAP, ZNF586, IGHM, COPS8, ENPP1, CA5BP1, CD86, ADH5,
ACYP2, CEP135, ITGA8, EED, COPB2, OLFML2B, ALMS1, IL16, KXD1, DFFB, FGA, TJP1, PRL, ATP2B2, AIMP2, CD68, CDC14B, CREB3L1, PTPRJ, SKIC2, ANK1, APRT, PFKL

Gene set: CPC014 HT29 6H-BRD-U33728988-10.0
